# CPC004 A375 6H-digoxin-10.0

Organism: Homo sapiens
Source: Enrichr library LINCS L1000 Chem Pert
Set type: genes differentially expressed after treatment with a drug or compound
Resource: https://clue.io/

Up-regulated or higher (131):
DEGS1, CDK17, NABP1, ITGA2B, FDFT1, FGF5, ATXN2L, ITGA5, ICOS, ITGB3, KIF5C, GPR137, UTP14A, CYTH1, KLHL26, NOTCH1, CARMIL1, GEMIN4, EED, CD44, H4C4, P4HA2, CCL25, TGFB2, CFLAR,
APOO, LAP3, ZNF443, NOP14-AS1, NR0B2, PWP1, NR0B1, RAC2, EVL, HIGD2A, ADCYAP1, ITGB2, DTNA, ARHGAP28, BATF, PGRMC1, GPR107, LDAH, TM4SF1, NPR2, GZMA, BZW1, TRD, CH25H, CACNG4,
DHTKD1, KLC2, C2CD2L, HNF4G, COX7C, UBE2C, CCDC59, CAPN10, TBC1D1, ITGA4, OGFRL1, SMNDC1, NPTX1, PROM1, AKR1A1, HAVCR1, ANGPTL2, AASS, EBF2, PKP3, CEP72, AKIRIN2-AS1, TPI1, GABRB3, ELAVL1,
ITGA6, HDAC6, PAGR1, PPP2R5B, CSTF2T, FCER1G, C1orf115, GTSE1, HEMK1, BCLAF1, DSG2, AK2, CPA2, NAXD, FUT3, NPHP4, DNAI2, HIGD1B, DLX2, GABRA3, CGREF1, RAD50, CA14, RNF19B, IL13RA1,
CA4, PPP1CA, C11orf71, BLTP1, CALHM2, TLCD3A, KCNK1, AURKA, C5, CHD8, DUSP5, MBNL1, BAZ2A, ZNF512B, CACNG5, NUSAP1, PRCP, FRY, ASAP2, AKR1B1, CRIM1, NPTN, AP2S1, EPS8L2, DPM2,
ATP5F1D, AMDHD2, CHD7, CFH, JPT2, ELAC2

Down-regulated or lower (103):
ABCA2, ABCG1, ABL1, ACRV1, ADCY9, AFM, AK2, AKR1C1, ALDH9A1, ALDOA, AMBN, ANAPC5, ANKRD12, ANKRD2, ANO10, ARFRP1, ARHGAP15, ARPC2, ATF7IP, ATP5MG, ATP6V1C1, AURKA, B3GALT1, BAG5, BHLHE40,
BIN3, BLNK, BLOC1S1, BLVRA, CACNB1, CACNB2, CALM1, CANT1, CCHCR1, CD81, CDC45, CDK16, CEACAM5, CENPC, CLEC1B, CLN3, COL18A1, CREB1, CREBBP, CREBL2, CREBZF, CRYBB1, CSF2RA, CTSD, DAXX,
DCAF6, DCAF7, DENND1A, DHRS11, DICER1, DMAC2L, DYNC2LI1, EGFR, EML3, EP300, EPB41L1, EPOR, ERG28, ERGIC3, ETF1, FAM163A, FN1, HEG1, HESX1, HFE, HNRNPH2, HSPH1, IDH2, IGHM, IL6,
IPO9, KIF22, LTA, LYRM1, MELK, MVB12B, NOC2L, NOSIP, NPEPL1, NRAS, PCM1, PFKL, PLEKHH3, PRR5, RPAP1, SEC63, SNHG20, SUGCT, TAT, TCF20, TIAM1, TMEM109, TMEM258, WDR26, ZNF287,
ZNF573, ZNF586, ZNF629
